# LJP006 SKBR3 3H-HG-6-64-01-10

Organism: Homo sapiens
Source: Enrichr library LINCS L1000 Chem Pert
Set type: genes differentially expressed after treatment with a drug or compound
Resource: https://clue.io/

Up-regulated or higher (27):
ABHD4 ADAM10 CD55 CHN1 CTSK DPT E2F2 ERBB2 GAS1 HAL HSPA1A HTRA1 ID2 ID4 INSIG1 ISG15 ITM2C LDLR MMP11 MX2 PRDX2 SCD TOM1L1 TSC22D3 VCAN
VNN1 XIST

Down-regulated or lower (31):
SERPINE2 MAL TSKU IGKV1-5 CD69 AQP1 BEX1 LTF IER3 CCL19 IGHM SPP1 CRABP1 OLFM4 SERPINA1 PEG10 KDM5D DDX3Y CHI3L1 RPS4Y1 AKAP12 MAT2A EIF1AY ALDH1A1 CXCL8
ABCB1 RARRES1 CHGB CDC20 JCHAIN CCL2
